trichostatin A-4348
Homo sapiens, Harmonizome dataset CMAP Signatures of Differentially Expressed Genes for Small Molecules

Set type: small molecule perturbation
Association: gene-small molecule associations by differential expression of gene following small molecule perturbation
Measurement: gene expression by microarray

Increased expression (100):
ADAM5, ADAMTS20, APOBEC1, ASPH, ATP9B, BCO1, BST2, CACNA1H, CALCR, CAV3, CC2D1A, CCL5, CDH6, CES3, CHST5, CILP, CLDN17, COLGALT2, DNALI1, DOCK6, ECM1, EFEMP2, ELN, ELOVL5, EYA4,
FASTKD4, FBN2, FGF14, FLJ22184, FRMD8, FXYD5, GAS2L1, GDF5, GFER, GK2, GRM3, H1-5, HNRNPDL, HTR6, ICOS, IFI6, IFIT1, IFITM1, IL11, INHBE, IVL, KCNK10, KIR2DS1, KRT15, LAIR1,
LRRC61, MAN2A2, MIIP, MORN1, MPPE1, MUC2, NBL1, NDRG2, NFATC1, NPHP1, NR6A1, OAS1, OR2F2, PALM, PHLDA1, PIGR, PIN1P1, PKP1, PLTP, PPARD, PTHLH, RAB6B, RBFOX1, RGL1, RHO,
RMND5A, RPS11, SCNN1B, SERPINA7, SGK2, SLC19A1, SLC2A9, SLC6A6, SPINK4, STS, SV2C, TBX3, TFR2, TMEM176A, TNFSF9, TNS1, TRIL, TRIM15, TRIM36, TTLL4, WNT16, ZC3H13, ZEB1, ZMIZ2, ZNF467

Decreased expression (97):
- A1CF (APOBEC1 complementation factor)
- ACAD10 (acyl-CoA dehydrogenase family member 10)
- ARPIN (actin related protein 2/3 complex inhibitor)
- ATG16L1 (autophagy related 16 like 1)
- C10orf88 (chromosome 10 open reading frame 88)
- CBX2 (chromobox 2)
- CCDC69 (coiled-coil domain containing 69)
- CD82 (CD82 molecule)
- CHRNB2 (cholinergic receptor nicotinic beta 2 subunit)
- CIDEB (cell death inducing DFFA like effector b)
- CPSF7 (cleavage and polyadenylation specific factor 7)
- DCAF13 (DDB1 and CUL4 associated factor 13)
- DCAF16 (DDB1 and CUL4 associated factor 16)
- DDX6 (DEAD-box helicase 6)
- DEF6 (DEF6 guanine nucleotide exchange factor)
- DNAI7 (dynein axonemal intermediate chain 7)
- DNASE1L2 (deoxyribonuclease 1 like 2)
- EMSY (EMSY transcriptional repressor, BRCA2 interacting)
- EPB41L5 (erythrocyte membrane protein band 4.1 like 5)
- ERMAP (erythroblast membrane associated protein (Scianna blood group))
- EVPL (envoplakin)
- FAABTP (fatty acid amide binding transmembrane protein)
- FBXL8 (F-box and leucine rich repeat protein 8)
- FSHB (follicle stimulating hormone subunit beta)
- GAS2 (growth arrest specific 2)
- GATA4 (GATA binding protein 4)
- GMEB1 (glucocorticoid modulatory element binding protein 1)
- GNAT2 (G protein subunit alpha transducin 2)
- GNG4 (G protein subunit gamma 4)
- GPRC5D (G protein-coupled receptor class C group 5 member D)
- GSTP1 (glutathione S-transferase pi 1)
- GUSBP3 (GUSB pseudogene 3)
- H2AC15 (H2A clustered histone 15)
- HCN4 (hyperpolarization activated cyclic nucleotide gated potassium channel 4)
- HEY2 (hes related family bHLH transcription factor with YRPW motif 2)
- HIRA (histone cell cycle regulator)
- HPS6 (HPS6 biogenesis of lysosomal organelles complex 2 subunit 3)
- IKZF5 (IKAROS family zinc finger 5)
- IPO8 (importin 8)
- ITGA3 (integrin subunit alpha 3)
- ITIH2 (inter-alpha-trypsin inhibitor heavy chain 2)
- KCNN2 (potassium calcium-activated channel subfamily N member 2)
- KLRG1 (killer cell lectin like receptor G1)
- KRT83 (keratin 83)
- LOC390998
- LOC729164
- LRRC37A3 (leucine rich repeat containing 37 member A3)
- MDM4 (MDM4 regulator of p53)
- NIPAL2 (NIPA like domain containing 2)
- NOCT (nocturnin)
- ODAD2 (outer dynein arm docking complex subunit 2)
- OR1D2 (olfactory receptor family 1 subfamily D member 2)
- PADI3 (peptidyl arginine deiminase 3)
- PICK1 (protein interacting with PRKCA 1)
- PIP5K1A (phosphatidylinositol-4-phosphate 5-kinase type 1 alpha)
- PLA2G4C (phospholipase A2 group IVC)
- PMCH (pro-melanin concentrating hormone)
- POLH (DNA polymerase eta)
- POM121 (POM121 transmembrane nucleoporin)
- R3HCC1L (R3H domain and coiled-coil containing 1 like)
- RCAN3 (regulator of calcineurin 3)
- RND1 (Rho family GTPase 1)
- RNF125 (ring finger protein 125)
- RNF126P1 (ring finger protein 126 pseudogene 1)
- RPL10L (ribosomal protein L10 like)
- S100A7 (S100 calcium binding protein A7)
- SAMD9 (sterile alpha motif domain containing 9)
- SCAI (suppressor of cancer cell invasion)
- SETD1B (SET domain containing 1B, histone lysine methyltransferase)
- SIGLEC15 (sialic acid binding Ig like lectin 15)
- SLC3A1 (solute carrier family 3 member 1)
- SLC9A2 (solute carrier family 9 member A2)
- SNIP1 (Smad nuclear interacting protein 1)
- SNTA1 (syntrophin alpha 1)
- STON1 (stonin 1)
- SYCP2 (synaptonemal complex protein 2)
- TAF4B (TATA-box binding protein associated factor 4b)
- TAOK1 (TAO kinase 1)
- TDRD1 (tudor domain containing 1)
- TENT5C (terminal nucleotidyltransferase 5C)
- TEP1 (telomerase associated protein 1)
- TEX14 (testis expressed 14, intercellular bridge forming factor)
- TM4SF5 (transmembrane 4 L six family member 5)
- TNKS2 (tankyrase 2)
- TOR4A (torsin family 4 member A)
- TSGA10 (testis specific 10)
- TTBK2 (tau tubulin kinase 2)
- TTC33 (tetratricopeptide repeat domain 33)
- USP27X (ubiquitin specific peptidase 27 X-linked)
- WDR62 (WD repeat domain 62)
- WFDC2 (WAP four-disulfide core domain 2)
- XRCC2 (X-ray repair cross complementing 2)
- ZNF204P (zinc finger protein 204, pseudogene)
- ZNF205 (zinc finger protein 205)
- ZNF286A (zinc finger protein 286A)
- ZNF480 (zinc finger protein 480)
- ZNF551 (zinc finger protein 551)
